Organism: Homo sapiens
Source: Enrichr library LINCS L1000 Chem Pert Consensus Sigs
Set type: genes differentially expressed after treatment with a drug or compound
Resource: https://maayanlab.cloud/sigcom-lincs/#/Download

Up-regulated or higher (247):
RCAN1, PRF1, FYB1, SLA, PTGDS, LGALS3BP, ATP6V0E2, MBP, FABP5, NFKB2, POMP, SH2D2A, PUF60, COXFA4L2, NKG7, CFI, CHMP4A, CCL2, GYG1, RNF167, ENO2, SCGB1D2, GPATCH8, IGLL1, CTTN,
CEACAM5, CHD7, OLFM4, CCL19, EPN2, CCNA2, FPR1, IL7R, MAGEA3, CST7, CCL5, BIN2, ADORA2B, KRT23, KCNK3, SNX10, HMGB1, NRIP1, HNRNPL, ENPP2, SNCAIP, LCN2, CDK18, HP, XCL1,
PTPRCAP, SLIRP, KIT, LIF, PLEKHJ1, GPI, TCF7, LTF, KLK13, CD48, S100A8, POLR1D, SCGB2A1, PFN2, NDUFA9, IL32, DNM1L, CDKN3, CCL20, RRS1, PRMT1, PLEKHB1, IPO13, SLC25A11, TYROBP,
PGLYRP1, CD84, PCLAF, PDZK1IP1, PTTG1, FAM162A, MFNG, BACE2, SMARCD3, CCDC86, SPRR1A, ITK, ALDH1A3, EPHB2, CASP10, S100A9, GZMA, UBE3C, TXNDC9, S100B, CXCL8, MRPS7, SGCB, FGFBP1, CSRP1,
ALDH1A2, NDUFA8, RHOB, USP18, MRPL11, CCL4, BNIP1, RPL26L1, LCP2, AMDHD2, CD2, CD247, KLRK1, PTPA, GIMAP4, ATP6V1D, SNRPD1, PSMA3, ASCL1, LGALS8, COPS5, LSM12, LEF1, CD3E, BCL2A1,
TIMM9, TTC38, CEACAM1, SH2D1A, MAN1C1, AGT, ABHD6, HBB, S100A12, RFC3, C1S, NUSAP1, SGPL1, LYRM4, NOP16, MMP9, SUCLA2, IKZF1, SERPINE2, CD8A, P2RY13, SERPINB6, FEN1, KLK6, FCER1G,
CCNB2, CFB, TGFBR3, LAIR2, CXCL1, C1R, TSR2, ALOX5AP, PLA2G2A, DOCK10, PRL, CASP1, PPP6C, PRKCQ, KLK12, ASS1, CA2, ID4, DDX39A, DLGAP5, TLK2, DEFB1, CX3CR1, IL2RB, LAPTM4B,
APOBEC3G, IL18RAP, NME1, MAGEA6, RHCG, BIN1, BBOX1, TSEN2, PTP4A3, GZMH, MT1X, MRPL19, CXCL14, VWA1, CXCL13, VDAC1, CSRP2, CKS2, BIRC5, AKR1C3, HILPDA, IL16, BEX3, MCM6, CLU,
NUP210, BANF1, CXCL2, ASH2L, ITGAM, SASH3, GNLY, ASRGL1, NUP85, DLD, CAMP, SERPINB9, NDUFAF4, SCRG1, IFITM1, C1QA, TNFSF10, CNPY3, CRYAB, P3H2, TEX10, RPP14, MRPS28, TFF3, C3,
EXOG, AP5M1, C1QBP, RELB, IFITM2, MRPL15, LTB, KRAS, CALML3, MAGEA12, COX7B, MRPL48, SELL, GZMM, TATDN2, SELENOP, WT1, SLC1A3, POLE2, GZMB, A2M, GZMK

Down-regulated or lower (248):
ACBD3, ADGRF5, ADGRG6, ADGRL4, AEBP1, AGR2, AHNAK, AHR, ALCAM, AMIGO2, ANK3, ANXA10, APLP2, AREG, ARHGAP29, ARHGEF40, ARMCX1, ASPN, ATP10D, ATP2B1, BASP1, CANT1, CAPN2, CASK, CCN2,
CCNG2, CCNI, CD302, CD46, CD55, CDC50A, CDH1, CDK5RAP3, CDO1, CEP170, CITED2, COL10A1, COMP, CRELD2, CRIP1, CSGALNACT1, CSGALNACT2, CST3, CST6, CTH, CTNND1, CTSZ, CYBRD1, DAP, DAPK1,
DCX, DDIT4, DDX3Y, DEGS1, DKK3, DOCK4, DPYSL2, DPYSL3, DSE, EEF1A2, EFHC1, EIF1AY, EIF5, ELK3, ENPP1, ERG, ERLIN1, ESYT1, F2RL1, F5, FBP1, FGF13, FGFR2, FKBP1B, FN1,
FRY, FST, GABRP, GAL, GALC, GALNT3, GAS1, GNAS, GPX3, GPX4, GRAMD1C, GRN, GSTM3, GULP1, HAL, HAUS3, HEPH, HERPUD1, HEXB, HEY1, HGF, HHEX, HIPK1, HSD17B2, HSPA5,
IARS2, ICA1, ICAM1, ID1, IDS, IGF1R, IGF2BP3, IGFBP1, INA, INHBA, INHBB, INSR, IRS2, JAG1, JMJD1C, KCTD5, KDM5D, KDR, KLHL21, KRT7, L1CAM, LDOC1, LEPR, LGALS3, LGMN,
LGR4, LHFPL2, LMO2, LXN, LY75, MAN1A1, MAP1LC3B, MAP3K5, MAP7, MBOAT7, MFAP5, MKNK2, MN1, MSMO1, MT1M, MYH11, MYO1B, MYO5A, MYO6, NAV2, NFIB, NGRN, NPTX2, NPY1R, NR2F2,
NRP1, NT5E, NTS, OGFRL1, OPN3, PACSIN2, PAN2, PAWR, PCDH8, PDE10A, PDIA3, PEG3, PELI1, PHF1, PHF20, PIEZO1, PLA2G4A, PLAT, PLIN2, PLK2, PLXNB2, PLXNC1, POSTN, PPL, PPOX,
PPP3CA, PROM1, PRSS3, PSCA, PSD3, PTK6, PTPN13, PTTG1IP, PYCARD, RAB11FIP1, RAC1, RASA4, RBM47, RBPMS, RGL2, RNF103, RPN2, RPS4Y1, RPS6KA2, RSRP1, RTN4, S100A10, SAP30, SARAF, SCPEP1,
SEC24D, SEC63, SERINC1, SGK1, SH3BGRL, SIDT2, SIK1, SLC19A2, SLC1A1, SLC38A1, SLC38A2, SLC39A8, SMARCA2, SPATS2L, STK26, STUB1, SUMO3, SUN1, SYNC, TBC1D9, TBL1X, TENT5A, TFF2, TFPI, TGFB1I1,
THBD, TM9SF3, TMEM158, TMEM47, TMPRSS3, TMSB15A, TOB1, TOX3, TSPAN13, TSPAN8, TUBA1A, TUBB6, UBR7, UCHL1, VAT1, VNN1, VPS28, WASHC4, WDR19, ZBTB18, ZEB1, ZNF185, ZNF217

Set: Biotin
